CBY1
Homo sapiens, CM4AI KOLF21J CRISPRi Gene Perturbation Atlas, Harmonizome

Up-regulated genes (259):
ABCA8, ABCG8, ACOT12, ACTL6A, ADAM29, ADAMTS15, ADCK5, ADGRE3, ADRB1, ADTRP, AGXT2, AKR7A3, ALDH3B2, AMBN, ANKRD20A1, ANKRD33, AP3S1, APOBEC3H, APOC4, AQP8, ARHGDIB, ARMCX5-GPRASP2, ARRDC5, ASB5, ASCL1,
ATP5MK, BEST1, BTN1A1, C1GALT1C1L, C21orf91, C5AR2, C6orf58, C8orf48, CAPS2, CASQ1, CCDC38, CCN6, CCNB3, CD8B2, CDH15, CDKL1, CEBPE, CEP192, CFAP184, CFAP90, CFI, CGB2, CHMP7, CIMIP5, CIMIP6,
CLC, CLCNKB, CLEC18B, CLIP4, CLRN1, CNNM4, CNTFR, COL17A1, COL6A5, CPHXL2, CTF1, CTXN3, CTXND2, CYLD, CYP2E1, CYP4A22, D2HGDH, DCAF4L1, DEFB1, DEFB108B, DHX16, DKK1, DLK1, DNAH11, DNAJC5G,
DPEP2, EDEM3, ESR2, EXOC1L, EXOC3L1, FAM114A1, FGF17, FOXC2, GABRR1, GALP, GATA1, GATC, GGT5, GIPC3, GIT1, GJB1, GJB5, GNG8, GPR150, GSTT2, GSTT2B, GSTT4, GTPBP4, GUCA1C, GUCY2D,
H2BC3, HAAO, HIC1, HM13, HMBS, HRH1, HTR6, HYAL4, IFT43, IGFL2, IL17RC, IL2RA, INKA2, IPO7, IRF5, ISLR, JARID2, KCNA2, KCTD10, KCTD12, KDF1, KDM2A, KDM4C, KIAA1210, LCN10,
LDB2, LILRB3, LIPJ, LOC124904542, LPA, LRRC74B, LYVE1, MAGEA2B, MAGED4, MAP3K7CL, MAPK8IP1, MAS1, MEGF10, MRLN, MS4A13, MS4A15, MS4A7, MSH6, MTFP1, MUC20, MUTYH, MYH13, MYO1D, NFAM1, NPAS4,
NRROS, NSMCE1, NT5DC4, NUDT8, NUTF2, OR11A1, OR11H4, OR1B1, OR52N4, OR52P1, ORM2, OTUD6B, P2RX3, PAX7, PCDHA4, PCDHGB6, PCMTD2, PDZD9, PEAR1, PFKFB3, PLA1A, PLG, PLN, PMCH, POLR1F,
POU2AF1, PPCDC, PPFIA4, PPP1R14D, PRR35, PRUNE2, PTP4A1, PTPN22, QPCT, RABGAP1, RADX, REELD1, RGPD3, RHOJ, RNASE11, ROPN1L, RSAD2, RTL9, SAMD10, SCNN1B, SCPPPQ1, SDK2, SDR9C7, SERF1A, SERHL2,
SLC17A8, SLC1A7, SLC22A25, SLC26A1, SLC27A2, SLC2A7, SLC9A3, SLITRK1, SLX1A, SLX1B, SMAD2, SMCO3, SMIM32, SMYD1, SMYD5, SPACA5, SPACA7, SPAG6, SPATA24, SPATA25, SPATA31G1, SRL, ST6GALNAC4, STK32A, STK35,
SUPT7L, SYTL2, TAFA4, TCAP, TCP11, TEKT5, TEKTL1, TFAP2B, TICAM1, TIGIT, TMOD4, TMPRSS15, TNR, TNRC6C, TOP1MT, TPPP3, TREH, TRIM17, TRPV6, TTC3, TUSC3, TWNK, TXLNB, UBE2T, UBE2W,
UGT1A8, VAX2, VCPIP1, VPS51, VSTM2L, VTI1B, ZNF235, ZNF311, ZSCAN22
